Pre-Mrna Alternative Program Thermogenesis GSE76134 1
Mus musculus, Enrichr library RNAseq Automatic GEO Signatures Mouse

Study: GSE76134
Set type: genes differentially expressed between conditions of a GEO RNA-seq study

Up-regulated or higher (250):
1810049J17Rik, Loricrin, Abhd2, Adcy9, Aebp1, Ago2, AI661453, Akap11, Akap13, Alg10, Ambra1, Ankhd1, Ankrd17, Ap2b1, Arfgap3, Arhgap10, Arhgef3, Arid5b, Ascc3, Ash1l, Atad2b, Atf6, Atf7, Atg2b, Atm,
Atp7a, Bach1, Banp, BC023829, Birc6, Bltp1, Bltp3b, Bptf, Btbd7, C1qtnf1, C2cd3, C3, Cadps2, Card6, Cars1, Cblb, Cd300ld4, Cnot1, Cyp19a1, Dennd4c, Diaph1, Dnajb6-ps, Dnajc13, Dynlt1b, Egfr,
Eif3a, Eif4enif1, Ep400, Epb41, Eps8, Etv6, Evi5, Fam120b, Fbxl7, Flrt2, Fmnl2, Fndc3a, Foxk1, Galnt16, Gemin5, Gfpt1, Gigyf2, Glg1, Glra4, Gm10032, GM10040, Gm10221, Gm10443, GM11518, Gm12338,
Gm12346, Gm12918, Gm13092, Gm13736, Gm14419, Gm15387, Gm15429, Gm2004, Gm20708, Gm4332, Gm7666, Gm7887, Gm7890, Gm9625, Gm9892, Gm9938, Gm9949, Gnl3l, Golga4, Gpam, Gprc5b, Grm5, Hamp, Hdlbp, Heatr5a,
Hectd1, Helz, Herc1, Herc2, Hivep1, Hs3st3b1, Htt, Huwe1, Ifi205, Igf2bp2, Ighg3, Il6st, Ilf3, Isg20, Itsn2, Jmjd1c, Kif13a, Klhl11, L3mbtl2, Lcor, Ldb3, Marchf3, Mars1, Mdc1, Mdn1,
Med15, Mettl4, Mfap1a, Mga, Mocos, Mon2, mt-Atp8, Mtor, Mtr, Myot, Naa25, Nars2, Nbas, Ncor2, Drg1, Nf1, Nhlrc2, Nhsl2, Nipbl, Nlrp12, Notch2, Nrp2, Nsf, Nup214, P2rx4,
Pappa, Parp4, Pcdhb5, Pcdhga10, Pcdhga12, Pcdhga9, Pcdhgb2, Pcdhgc3, Pdgfra, Pdia4, Pdpr, Pdxdc1, Peak1, Phf3, Pi4ka, Pik3ip1, Pip4k2b, Pogk, Polr1a, Polr2a, Prdm2, Prpf8, Prss56, Prxl2c, Ptar1,
Ptges3-ps, Pum1, Pxk, R3hdm1, Rab11fip2, Ranbp2, Rapgef6, Rarres1, Rbm19, Rbms2, Rcl1, Rgs20, Rhobtb1, Rhou, Rmp64, Rnf144b, RP23-325D10.3, RP23-414I24.11, Rpl31-ps8, Rpp25, Rps12, Rreb1, S1pr2, Scp2-ps2, Sec16a,
Sec24b, Sema5a, Serpina3j, Sidt2, Slc10a3, Slc16a6, Slc23a2, Slc25a30, Slc35e1, Slc37a3, Slit3, Smad3, Smarcc1, Smc1a, Smchd1, Smg1, Snrnp200, Snx13, Snx25, Snx9, Socs2, Srcap, Srpx, St3gal1, St6gal1,
Sulf1, Supt6, Synrg, Tle1, Tmem131, Tnip1, Tom1, Tubb3, Ubr1, Ubr4, Ubxn2a, Ugt1a7c, Usp34, Usp9x, Vps13b, Xpo4, Xylt1, Ylpm1, Zbed6, Zfp39, Zfp398, Zfp507, Zfp871, Zfp955b, Zfp969

Down-regulated or lower (249):
H2-Q7, Xkr6, Brsk2, Pidd1, Gm29013, Defb2, Ly6f, Myh8, H2-Q6, Tmprss13, Grb14, Prg2, Kif18a, Gm10563, Rprm, Efcab8, Acr, Ephb1, Hdac9, Lonrf1, Klrk1, Dsg1b, Wfikkn1, Rad51, Cd59a,
Vstm2b, Defb20, Gm21742, Folh1, Fgd2, Klra13-ps, Gm5627, Eno1, Srek1ip1, Il18r1, Grip2, Bmyc, Gpat2, Ccna2, Ttk, Crisp1, Adap1, Nol7, Cntnap3, Hvcn1, Pyroxd2, Zfp1003, Ifit3b, Dgki, Rnase10,
Tpx2, Ighv3-6, Ankrd23, Dnah14, Adam33, Rnase2a, Ccdc34, Gm11398, Slc24a5, Pbk, Zfp219, Angptl8, Cbx4, Melk, Khdc1a, Ceacam10, Acly, Sbk1, BC030867, Mid1ip1, Cdca7l, Spag6, 2610524H06Rik, Tuba1a, 5730480H06Rik,
Klrd1, Prnd, Stil, Gm21748, Gm42715, Nsdhl, Cd209e, Dusp10, Nnt, Gm13722, Krtcap3, Zbtb18, Atad5, Ppp1r3b, Gm13241, Fgf13, GM21860, GM42742, Lhfpl2, C2cd4c, Gpx5, Jrkl, H2-DMb1, Gm2163, Wdr93,
Ptch2, Acbd7, Npc1l1, Cks1brt, Smco4, Pick1, Tnni3, Aurka, Wdr54, Fam90a1b, Zfp873, Lin7b, Gm6092, Cwh43, Plppr4, Ccdc125, Rps13-ps2, Shank1, Slc66a3, Gm3650, Hhex, Cspg5, Angptl1, Gm15382, Igha,
Batf3, Catsperg2, Tmem79, Gm20878, Gm28551, Scd2, Olfm1, Ska2, Gm10642, Cmc4, Tsga10ip, Gm8203, Prss55, Zfp773, Cep72, Cldn14, GM10038, Zfp1006, RP24-502D8.3, Elovl6, Cfap99, Phex, Mageb18, Gnrh1, Ly6h,
Mki67, Ccdc60, Tex22, Ect2, Nuf2, Pdzd9, Inha, Mapk8ip1, Cdk15, Lekr1, Ccnb1, Gm15446, Kdm4d, Wfdc15b, Slamf9, Cdk1, Smco1, Astn1, Kif11, Ckap2l, Ighv10-1, Abhd17b, Cntn2, Sorl1, Erdr1x,
Cdh24, Plk4, Tcf15, Scrn2, Grid1, Tmem150b, Gm13245, Spock1, Ndc80, Skint3, Ptger3, Gm21156, Dcaf15, Pclaf, Gm43064, Cela1, Gm5205, Gm15039, Defb48, Mlip, Ntsr2, Rps27a-ps3, Kcnj9, Rab24, H2-T7,
Rarb, Cimap1c, Tfap2a, Mid1, Birc5, Fut7, Zfp641, Igkv14-111, Gm10705, Syne4, H1f4, Rac3, Top2a, Tph2, Ltf, Akap5, Gadd45a, Hypk, Ankle1, Gm12070, Pde7a, Cryab, Tacc3, Defb43, Spo11,
Gm3755, Atp1a3, Bhlhe41, Sfrp5, Apba2, Gm16253, Lgals3bp, Gata3un, Catsperg1, Dnmt3l, Chga, Dytn, Spink8, Spag11b, H1f3, Haus3, Unc119, Slc16a4, Ldlr, Golga7b, Pou1f1, Gm7899, Prr11, Bst2
